# desipramine-3212

Organism: Homo sapiens
Source: Harmonizome dataset CMAP Signatures of Differentially Expressed Genes for Small Molecules
Set type: small molecule perturbation
Association: gene-small molecule associations by differential expression of gene following small molecule perturbation
Measurement: gene expression by microarray

Increased expression (97):
- ACAP1 (ArfGAP with coiled-coil, ankyrin repeat and PH domains 1)
- ACSBG1 (acyl-CoA synthetase bubblegum family member 1)
- ALDH7A1 (aldehyde dehydrogenase 7 family member A1)
- ANK1 (ankyrin 1)
- APP (amyloid beta precursor protein)
- ARHGEF4 (Rho guanine nucleotide exchange factor 4)
- ARID1A (AT-rich interaction domain 1A)
- ARMCX2 (armadillo repeat containing X-linked 2)
- ATP1A3 (ATPase Na+/K+ transporting subunit alpha 3)
- BCKDHB (branched chain keto acid dehydrogenase E1 subunit beta)
- BGN (biglycan)
- BTRC (beta-transducin repeat containing E3 ubiquitin protein ligase)
- CACNA1D (calcium voltage-gated channel subunit alpha1 D)
- CCR4 (C-C motif chemokine receptor 4)
- CDC42EP3 (CDC42 effector protein 3)
- CDK18 (cyclin dependent kinase 18)
- CHD5 (chromodomain helicase DNA binding protein 5)
- CHI3L1 (chitinase 3 like 1)
- CPB2 (carboxypeptidase B2)
- CR1 (complement C3b/C4b receptor 1 (Knops blood group))
- CTF1 (cardiotrophin 1)
- DIO2 (iodothyronine deiodinase 2)
- DLX2 (distal-less homeobox 2)
- DOCK9 (dedicator of cytokinesis 9)
- DUSP4 (dual specificity phosphatase 4)
- E2F5 (E2F transcription factor 5)
- EFNB3 (ephrin B3)
- EMC1 (ER membrane protein complex subunit 1)
- EPB41L4A (erythrocyte membrane protein band 4.1 like 4A)
- ERG28 (ergosterol biosynthesis 28 homolog)
- FBXO40 (F-box protein 40)
- FCMR (Fc mu receptor)
- FGD1 (FYVE, RhoGEF and PH domain containing 1)
- FPR1 (formyl peptide receptor 1)
- GLRA1 (glycine receptor alpha 1)
- GMPR (guanosine monophosphate reductase)
- GPATCH4 (G-patch domain containing 4 (gene/pseudogene))
- GPER1 (G protein-coupled estrogen receptor 1)
- HIVEP2 (HIVEP zinc finger 2)
- IL12B (interleukin 12B)
- KCNN1 (potassium calcium-activated channel subfamily N member 1)
- KMT5A (lysine methyltransferase 5A)
- KRT17 (keratin 17)
- LDHAL6B (lactate dehydrogenase A like 6B)
- LPIN1 (lipin 1)
- MAL (mal, T cell differentiation protein (MAL blood group))
- MBNL1 (muscleblind like splicing regulator 1)
- MDM2 (MDM2 proto-oncogene)
- MPZL1 (myelin protein zero like 1)
- MTMR1 (myotubularin related protein 1)
- MVK (mevalonate kinase)
- NDRG2 (NDRG family member 2)
- NEFL (neurofilament light chain)
- NFKBIL1 (NFKB inhibitor like 1)
- NOS1AP (nitric oxide synthase 1 adaptor protein)
- NPR2 (natriuretic peptide receptor 2)
- NR6A1 (nuclear receptor subfamily 6 group A member 1)
- OPRPN (opiorphin prepropeptide)
- PDPR (pyruvate dehydrogenase phosphatase regulatory subunit)
- PITX1 (paired like homeodomain 1)
- PKNOX2 (PBX/knotted 1 homeobox 2)
- PLA2G3 (phospholipase A2 group III)
- PLXNC1 (plexin C1)
- PMCHL1 (pro-melanin concentrating hormone like 1 (pseudogene))
- PRELID3A (PRELI domain containing 3A)
- PSG4 (pregnancy specific beta-1-glycoprotein 4)
- RAB3D (RAB3D, member RAS oncogene family)
- RGS2 (regulator of G protein signaling 2)
- RIMS3 (regulating synaptic membrane exocytosis 3)
- RPL10 (ribosomal protein L10)
- RPS6KA2 (ribosomal protein S6 kinase A2)
- RUNX1 (RUNX family transcription factor 1)
- SEC24D (SEC24 homolog D, COPII component)
- SHOX2 (SHOX homeobox 2)
- SIRT4 (sirtuin 4)
- SIRT5 (sirtuin 5)
- SLC2A5 (solute carrier family 2 member 5)
- SLC35E2A (solute carrier family 35 member E2A (pseudogene))
- SLC48A1 (solute carrier family 48 member 1)
- SLC7A7 (solute carrier family 7 member 7)
- SLCO4C1 (solute carrier organic anion transporter family member 4C1)
- SMAD3 (SMAD family member 3)
- SMG6 (SMG6 nonsense mediated mRNA decay factor)
- SORT1 (sortilin 1)
- SS18 (SS18 subunit of BAF chromatin remodeling complex)
- TAF15 (TATA-box binding protein associated factor 15)
- TCP11L1 (t-complex 11 like 1)
- TLE4 (TLE family member 4, transcriptional corepressor)
- TLK1 (tousled like kinase 1)
- TMEM45A (transmembrane protein 45A)
- TMEM63A (transmembrane protein 63A)
- TYMP (thymidine phosphorylase)
- UBE2I (ubiquitin conjugating enzyme E2 I)
- UTP25 (UTP25 small subunit processome component)
- ZMIZ2 (zinc finger MIZ-type containing 2)
- ZNF484 (zinc finger protein 484)
- ZNF614 (zinc finger protein 614)

Decreased expression (99):
ADCY7, ARID3B, ARL15, BCL9, CBX8, CHST7, CLSPN, CMKLR2, CNGB3, CRYGC, DGCR11, DNM1, DSCAM, EDAR, F2R, FBXW12, FLJ22184, GBP2, GINS4, GNL3LP1, GPATCH2L, GPC3, GPX2, GSTA4, GUSBP3,
H2AC13, H2AC15, H4C4, HIRA, HLA-J, HMOX1, HNRNPA3P1, HOXC11, HTR1E, IL4R, IPO8, IPPK, KIF13B, LIME1, LIN7A, LOC202181, LRFN4, LSM14B, LY6G5C, LYZ, MATK, MBNL3, MC1R, MFSD11, MITF,
MRPS18C, MT1H, MTHFSD, NDRG4, NIPAL2, NLRX1, NOCT, NXPH4, OLFML3, PACS1, PAIP2B, PLCB3, PLD2, PLEKHG6, PLTP, QPCTL, RAB11FIP5, RALGPS2, REM1, RGS20, SCMH1, SECTM1, SEMA4D, SLC12A8, SLC39A1,
SLC3A1, SOX3, SYCP2, TAF4B, TEP1, THBS3, TICAM1, TM6SF1, TM7SF3, TNFSF9, TRAF2, TRMT2A, TRPV6, TTC23, TUBA3D, USP20, WDCP, ZKSCAN3, ZNF329, ZNF34, ZNF365, ZNF574, ZNF652, ZNF701
